Oleic acid_SW 1271
Homo sapiens, Harmonizome dataset Tahoe Therapeutics Tahoe 100M Perturbation Atlas

Oleic acid perturbation in SW 1271 cell line (Tahoe Therapeutics)

Set type: drug perturbation
Association: gene-drug perturbation associations by differential expression of gene following drug perturbation
Measurement: gene expression by RNA-seq

Increased expression (100):
FTH1, HSP90B1, HSP90AB1, INTS6, HSP90AA1, EEF2, BIRC3, SPTAN1, ZSWIM6, HIVEP2, PABPC1, LOC112694756, FLNA, PLEC, CRIM1, ASPH, PDIA4, SOD2, NPM1, SMAD3, SQSTM1, GLS2, YAP1, P4HA1, ABTB2,
PPP1R15A, GOLGB1, TXNRD1, CALR, HSPA5, P4HB, AKAP9, MYH9, BRD2, GPC5, OGT, EIF4A2, HNRNPA2B1, SET, GPRC5A, LOC102724023, TLE4, IRAK2, NFKB1, DSCAM, MACF1, APLP2, TIPARP, HSPA8, MSN,
RPS12, EEF1A1, COG6, NCEH1, CXCL8, ANXA1, NABP1, ARIH1, DNAJC5, CEP250, EXT1, PCNX4, SPTBN1, NFE2L2, POLR2A, HSPA9, TMF1, NR4A3, ELOF1, HNRNPA1, KTN1, USP12, SAMD4A, IDS, ABL2,
MBNL2, CCNL1, CTNNA1, ITPRID2, IRF1, ATP1B3, COPA, CHD1, EIF4G2, HLA-C, NFKBIA, PCBP2, CTNNB1, SFPQ, AGO3, EIF5, RPS17, SNRNP200, ATF3, STAT3, ADIPOR2, TBC1D22A, IARS1, PDIA3, JARID2

Decreased expression (100):
- GAPDH (glyceraldehyde-3-phosphate dehydrogenase)
- VIM (vimentin)
- TMSB10 (thymosin beta 10)
- BASP1 (brain abundant membrane attached signal protein 1)
- FNDC3B (fibronectin type III domain containing 3B)
- UACA (uveal autoantigen with coiled-coil domains and ankyrin repeats)
- ZMYND8 (zinc finger MYND-type containing 8)
- IGF2 (insulin like growth factor 2)
- PTMA (prothymosin alpha)
- PITPNC1 (phosphatidylinositol transfer protein cytoplasmic 1)
- ANGPTL4 (angiopoietin like 4)
- ZBTB20 (zinc finger and BTB domain containing 20)
- TM4SF1 (transmembrane 4 L six family member 1)
- CALM1 (calmodulin 1)
- AKAP13 (A-kinase anchoring protein 13)
- LDHA (lactate dehydrogenase A)
- MTHFD1L (methylenetetrahydrofolate dehydrogenase (NADP+ dependent) 1 like)
- DNER (delta/notch like EGF repeat containing)
- CDKAL1 (CDKAL1 threonylcarbamoyladenosine tRNA methylthiotransferase)
- CD44 (CD44 molecule (IN blood group))
- SEMA4B (semaphorin 4B)
- TPT1 (tumor protein, translationally-controlled 1)
- PLOD2 (procollagen-lysine,2-oxoglutarate 5-dioxygenase 2)
- PRKCA (protein kinase C alpha)
- SERPINE2 (serpin family E member 2)
- OSMR (oncostatin M receptor)
- SERPINE1 (serpin family E member 1)
- NT5E (5'-nucleotidase ecto)
- NUCKS1 (nuclear casein kinase and cyclin dependent kinase substrate 1)
- TANC2 (tetratricopeptide repeat, ankyrin repeat and coiled-coil containing 2)
- ITGB1 (integrin subunit beta 1)
- RBM39 (RNA binding motif protein 39)
- PRSS23 (serine protease 23)
- FLNB (filamin B)
- HMGA2 (high mobility group AT-hook 2)
- RPL35A (ribosomal protein L35a)
- DPYD (dihydropyrimidine dehydrogenase)
- SMYD3 (SET and MYND domain containing 3)
- LRRFIP1 (LRR binding FLII interacting protein 1)
- FMN1 (formin 1)
- PTK2 (protein tyrosine kinase 2)
- PNRC1 (proline rich nuclear receptor coactivator 1)
- MARCKS (myristoylated alanine rich protein kinase C substrate)
- CNOT2 (CCR4-NOT transcription complex subunit 2)
- PHLDB2 (pleckstrin homology like domain family B member 2)
- ZC3HAV1 (zinc finger CCCH-type containing, antiviral 1)
- PRR16 (proline rich 16)
- THSD4 (thrombospondin type 1 domain containing 4)
- DEK (DEK proto-oncogene)
- DERA (deoxyribose-phosphate aldolase)
- ZFAND3 (zinc finger AN1-type containing 3)
- MATR3 (matrin 3)
- ERO1A (endoplasmic reticulum oxidoreductase 1 alpha)
- TGFBR2 (transforming growth factor beta receptor 2)
- ASAP1 (ArfGAP with SH3 domain, ankyrin repeat and PH domain 1)
- MT2A (metallothionein 2A)
- CCDC91 (coiled-coil domain containing 91)
- MAP3K2 (mitogen-activated protein kinase kinase kinase 2)
- IGF2BP2 (insulin like growth factor 2 mRNA binding protein 2)
- YBX3 (Y-box binding protein 3)
- AGAP1 (ArfGAP with GTPase domain, ankyrin repeat and PH domain 1)
- NAV2 (neuron navigator 2)
- SCAPER (S-phase cyclin A associated protein in the ER)
- TIMP1 (TIMP metallopeptidase inhibitor 1)
- IGFBP4 (insulin like growth factor binding protein 4)
- NALCN (sodium leak channel, non-selective)
- SMURF2 (SMAD specific E3 ubiquitin protein ligase 2)
- RAI14 (retinoic acid induced 14)
- RGS17 (regulator of G protein signaling 17)
- NCOR1 (nuclear receptor corepressor 1)
- DENND5B (DENN domain containing 5B)
- SEPTIN7 (septin 7)
- SDC4 (syndecan 4)
- NPAS2 (neuronal PAS domain protein 2)
- ARB2A (ARB2 cotranscriptional regulator A)
- RIN2 (Ras and Rab interactor 2)
- ERC2 (ELKS/RAB6-interacting/CAST family member 2)
- GPC6 (glypican 6)
- TCF25 (TCF25 ribosome quality control complex subunit)
- TRIO (trio Rho guanine nucleotide exchange factor)
- H3-3B (H3.3 histone B)
- RBM25 (RNA binding motif protein 25)
- FNDC3A (fibronectin type III domain containing 3A)
- APBB2 (amyloid beta precursor protein binding family B member 2)
- RPS6KA2 (ribosomal protein S6 kinase A2)
- PHF21A (PHD finger protein 21A)
- ETV6 (ETS variant transcription factor 6)
- NF1 (neurofibromin 1)
- PNISR (PNN interacting serine and arginine rich protein)
- TBC1D8 (TBC1 domain family member 8)
- LMO7 (LIM domain 7)
- PYGL (glycogen phosphorylase L)
- MT1X (metallothionein 1X)
- KLF7 (KLF transcription factor 7)
- SMURF1 (SMAD specific E3 ubiquitin protein ligase 1)
- IL1RAP (interleukin 1 receptor accessory protein)
- ANXA2 (annexin A2)
- TPM4 (tropomyosin 4)
- PAN3 (poly(A) specific ribonuclease subunit PAN3)
- TCF12 (transcription factor 12)
